Organism: Homo sapiens
Source: Harmonizome dataset Tahoe Therapeutics Tahoe 100M Perturbation Atlas
Set type: drug perturbation
Association: gene-drug perturbation associations by differential expression of gene following drug perturbation
Measurement: gene expression by RNA-seq

Increased expression (100):
ZNF292 MKI67 NCKAP1 EEF1A1 H1-4 KMT2E NPAS3 POLR2B WDR43 ZFAND3 MKLN1 MARCHF6 LUZP2 LUC7L3 SRSF11 OLA1 SET ANXA1 RHEB DNAJC1 PLPP1 MSRB3 ACSL3 PDGFC HNRNPA2B1
OSBPL9 ARGLU1 MEF2A KIF11 WRN XPR1 RTF1 FUBP1 ANKRD11 PGAP1 HNRNPDL RPS2 SP3 COL1A2 PIK3CA CLSPN DYNC1LI1 PPIG RAD23B USP3 ERBIN HNRNPH3 FXR1 RPS12 SH3RF2
ROCK1 CLINT1 NIPBL PTBP2 MINDY2 LCA5 PDE8A HSPA9 MBIP BCLAF1 USP33 REV3L TNPO1 RYBP PDS5B GIGYF2 DPYD PARD3B ZNF451 FOXP2 TSPAN12 PUM1 PPP6R3 MEMO1 SARNP
DDX18 CDC42 TBC1D12 SPOPL DIAPH3 RBMX SELENOI RAB8B H2AZ2 HMGN3 KIF1B MAP4K5 RBM33 WARS1 ID2 NCOR1 BTG3 HSPD1 ZBTB35 CDKAL1 CHORDC1 MTF2 NFE2L1 UPP1 RBM26

Decreased expression (100):
- VIM (vimentin)
- COL11A1 (collagen type XI alpha 1 chain)
- IMMP2L (inner mitochondrial membrane peptidase subunit 2)
- CDH10 (cadherin 10)
- GPC3 (glypican 3)
- GAPDH (glyceraldehyde-3-phosphate dehydrogenase)
- PEG10 (paternally expressed 10)
- HSPA5 (heat shock protein family A (Hsp70) member 5)
- PCLO (piccolo presynaptic cytomatrix protein)
- CDH6 (cadherin 6)
- HSP90B1 (heat shock protein 90 beta family member 1)
- HCN1 (hyperpolarization activated cyclic nucleotide gated potassium channel 1)
- PABPC1 (poly(A) binding protein cytoplasmic 1)
- RPS16 (ribosomal protein S16)
- RPL35A (ribosomal protein L35a)
- CTNNA2 (catenin alpha 2)
- FN1 (fibronectin 1)
- ARL6IP1 (ARL6 interacting reticulophagy regulator 1)
- PFN1 (profilin 1)
- CADM2 (cell adhesion molecule 2)
- RPLP0 (ribosomal protein lateral stalk subunit P0)
- COTL1 (coactosin like F-actin binding protein 1)
- VPS13B (vacuolar protein sorting 13 homolog B)
- TOP2A (DNA topoisomerase II alpha)
- ADNP (activity dependent neuroprotector homeobox)
- IRF2BP2 (interferon regulatory factor 2 binding protein 2)
- TMSB4X (thymosin beta 4 X-linked)
- ENO1 (enolase 1)
- YWHAZ (tyrosine 3-monooxygenase/tryptophan 5-monooxygenase activation protein zeta)
- RPS6 (ribosomal protein S6)
- ZBTB20 (zinc finger and BTB domain containing 20)
- GALNTL6 (polypeptide N-acetylgalactosaminyltransferase like 6)
- CALR (calreticulin)
- TRIO (trio Rho guanine nucleotide exchange factor)
- THBS1 (thrombospondin 1)
- MARCKS (myristoylated alanine rich protein kinase C substrate)
- RPL23 (ribosomal protein L23)
- TMTC2 (transmembrane O-mannosyltransferase targeting cadherins 2)
- RASAL2 (RAS protein activator like 2)
- PPP1R12A (protein phosphatase 1 regulatory subunit 12A)
- APLP2 (amyloid beta precursor like protein 2)
- KPNB1 (karyopherin subunit beta 1)
- LMAN1 (lectin, mannose binding 1)
- HS3ST5 (heparan sulfate-glucosamine 3-sulfotransferase 5)
- SF3B2 (splicing factor 3b subunit 2)
- HNRNPC (heterogeneous nuclear ribonucleoprotein C)
- CBX3 (chromobox 3)
- SOX5 (SRY-box transcription factor 5)
- ROBO1 (roundabout guidance receptor 1)
- PLEKHA5 (pleckstrin homology domain containing A5)
- SYT1 (synaptotagmin 1)
- BACH2 (BACH transcriptional regulator 2)
- MAP4 (microtubule associated protein 4)
- EMP1 (epithelial membrane protein 1)
- PCDH9 (protocadherin 9)
- SLC5A3 (solute carrier family 5 member 3)
- P4HA1 (prolyl 4-hydroxylase subunit alpha 1)
- ZNF217 (zinc finger protein 217)
- FTL (ferritin light chain)
- PDE4D (phosphodiesterase 4D)
- PCBP2 (poly(rC) binding protein 2)
- LRRC4C (leucine rich repeat containing 4C)
- TCF12 (transcription factor 12)
- POTEF (POTE ankyrin domain family member F)
- TUBA1B (tubulin alpha 1b)
- ADGRL3 (adhesion G protein-coupled receptor L3)
- UBC (ubiquitin C)
- SETD5 (SET domain containing 5)
- GBE1 (1,4-alpha-glucan branching enzyme 1)
- YBX1 (Y-box binding protein 1)
- CAVIN1 (caveolae associated protein 1)
- YWHAB (tyrosine 3-monooxygenase/tryptophan 5-monooxygenase activation protein beta)
- DST (dystonin)
- BBX (BBX high mobility group box domain containing)
- ACTG1 (actin gamma 1)
- BPTF (bromodomain PHD finger transcription factor)
- MRPS6 (mitochondrial ribosomal protein S6)
- IGF2BP3 (insulin like growth factor 2 mRNA binding protein 3)
- ERO1A (endoplasmic reticulum oxidoreductase 1 alpha)
- RAB31 (RAB31, member RAS oncogene family)
- MDK (midkine)
- HDAC9 (histone deacetylase 9)
- TMSB10 (thymosin beta 10)
- SAMD4A (sterile alpha motif domain containing 4A)
- FBL (fibrillarin rRNA 2'-O-methyltransferase)
- PHIP (PHIP subunit of CUL4-Ring ligase complex)
- CALU (calumenin)
- IGF1R (insulin like growth factor 1 receptor)
- GLG1 (golgi glycoprotein 1)
- ADGRV1 (adhesion G protein-coupled receptor V1)
- COPB1 (coat protein complex I subunit beta 1)
- ERC2 (ELKS/RAB6-interacting/CAST family member 2)
- FAM177A1 (family with sequence similarity 177 member A1)
- SEPTIN7 (septin 7)
- PDIA3 (protein disulfide isomerase family A member 3)
- H1-0 (H1.0 linker histone)
- SCD (stearoyl-CoA desaturase)
- RFPL4B (ret finger protein like 4B)
- APP (amyloid beta precursor protein)
- WASF2 (WASP family member 2)

Set: Cytarabine_NCI-H661
Cytarabine perturbation in NCI-H661 cell line (Tahoe Therapeutics)
